Organism: Homo sapiens
Source: Harmonizome dataset Tahoe Therapeutics Tahoe 100M Perturbation Atlas
Set type: drug perturbation
Association: gene-drug perturbation associations by differential expression of gene following drug perturbation
Measurement: gene expression by RNA-seq

Increased expression (100):
- GRB10 (growth factor receptor bound protein 10)
- POTEF (POTE ankyrin domain family member F)
- SAMD4A (sterile alpha motif domain containing 4A)
- PABPC1 (poly(A) binding protein cytoplasmic 1)
- LPP (LIM domain containing preferred translocation partner in lipoma)
- LIMCH1 (LIM and calponin homology domains 1)
- FN1 (fibronectin 1)
- KRT8 (keratin 8)
- FNDC3B (fibronectin type III domain containing 3B)
- CD109 (CD109 molecule)
- EXT1 (exostosin glycosyltransferase 1)
- ZSWIM6 (zinc finger SWIM-type containing 6)
- PLAU (plasminogen activator, urokinase)
- CANX (calnexin)
- VCL (vinculin)
- CALR (calreticulin)
- IGFBP3 (insulin like growth factor binding protein 3)
- MSI2 (musashi RNA binding protein 2)
- PTK2 (protein tyrosine kinase 2)
- SPTBN1 (spectrin beta, non-erythrocytic 1)
- GNB1 (G protein subunit beta 1)
- SLC2A1 (solute carrier family 2 member 1)
- FTH1 (ferritin heavy chain 1)
- AHNAK (AHNAK nucleoprotein)
- EEF2 (eukaryotic translation elongation factor 2)
- MICAL3 (microtubule associated monooxygenase, calponin and LIM domain containing 3)
- INTS6 (integrator complex subunit 6)
- PDLIM5 (PDZ and LIM domain 5)
- ITGA3 (integrin subunit alpha 3)
- SEC31A (SEC31 homolog A, COPII component)
- COPA (coat protein complex I subunit alpha)
- VEGFA (vascular endothelial growth factor A)
- DYNC1H1 (dynein cytoplasmic 1 heavy chain 1)
- RNF213 (ring finger protein 213)
- TTC3 (tetratricopeptide repeat domain 3)
- ARHGAP20 (Rho GTPase activating protein 20)
- FLNB (filamin B)
- GFPT1 (glutamine--fructose-6-phosphate transaminase 1)
- CTBP2 (C-terminal binding protein 2)
- PLEC (plectin)
- FNIP1 (folliculin interacting protein 1)
- SH3KBP1 (SH3 domain containing kinase binding protein 1)
- EFNA5 (ephrin A5)
- RAB7A (RAB7A, member RAS oncogene family)
- AHNAK2 (AHNAK nucleoprotein 2)
- SEMA3B (semaphorin 3B)
- RBPJ (recombination signal binding protein for immunoglobulin kappa J region)
- RERE (arginine-glutamic acid dipeptide repeats)
- KDM5B (lysine demethylase 5B)
- ARF4 (ARF GTPase 4)
- MYOF (myoferlin)
- MCU (mitochondrial calcium uniporter)
- GOLPH3 (golgi phosphoprotein 3)
- SEPTIN11 (septin 11)
- RIGI (RNA sensor RIG-I)
- RCOR1 (REST corepressor 1)
- DDX3X (DEAD-box helicase 3 X-linked)
- TSC22D2 (TSC22 domain family member 2)
- UBAP2L (ubiquitin associated protein 2 like)
- ARF1 (ARF GTPase 1)
- KRT7 (keratin 7)
- FUT8 (fucosyltransferase 8)
- TIMP2 (TIMP metallopeptidase inhibitor 2)
- FAM13A (family with sequence similarity 13 member A)
- OSBPL3 (oxysterol binding protein like 3)
- PALLD (palladin, cytoskeletal associated protein)
- MX1 (MX dynamin like GTPase 1)
- ANKRD11 (ankyrin repeat domain 11)
- CERT1 (ceramide transporter 1)
- MYO1E (myosin IE)
- PTPRK (protein tyrosine phosphatase receptor type K)
- AKAP13 (A-kinase anchoring protein 13)
- MYH9 (myosin heavy chain 9)
- FLNC (filamin C)
- IFI16 (interferon gamma inducible protein 16)
- CLIC4 (CLIC family member 4)
- TMED9 (transmembrane p24 trafficking protein 9)
- MBOAT2 (membrane bound glycerophospholipid O-acyltransferase 2)
- IRF6 (interferon regulatory factor 6)
- FBXO34 (F-box protein 34)
- OAS3 (2'-5'-oligoadenylate synthetase 3)
- TNFRSF10B (TNF receptor superfamily member 10b)
- MON2 (MON2 regulator of endosome-to-Golgi trafficking)
- NAV2 (neuron navigator 2)
- PPARD (peroxisome proliferator activated receptor delta)
- HDLBP (high density lipoprotein binding protein)
- UBAP1 (ubiquitin associated protein 1)
- PAG1 (phosphoprotein membrane anchor with glycosphingolipid microdomains 1)
- QSOX1 (quiescin sulfhydryl oxidase 1)
- GNPDA1 (glucosamine-6-phosphate deaminase 1)
- SEMA4B (semaphorin 4B)
- QKI (QKI, KH domain containing RNA binding)
- TUFT1 (tuftelin 1)
- F3 (coagulation factor III, tissue factor)
- CCND1 (cyclin D1)
- UBE2E1 (ubiquitin conjugating enzyme E2 E1)
- CASK (calcium/calmodulin dependent serine protein kinase)
- PTPRJ (protein tyrosine phosphatase receptor type J)
- DPYSL2 (dihydropyrimidinase like 2)
- PPP1R13B (protein phosphatase 1 regulatory subunit 13B)

Decreased expression (100):
GAPDH, NDRG1, FTL, TMSB10, PTMA, HSP90B1, MT2A, ITGA2, RPLP2, HSPA5, GOLGA4, RPS6, NPM1, RPS3, S100A6, RPS19, RPS23, YWHAZ, RPL37A, RPLP1, RPL8, HMGB2, RPS2, ERO1A, TPT1,
SDC4, RPS12, RPS29, TXNRD1, RPS8, IFI27, RPL32, CALM2, RPL9, RPS13, CTNNB1, RPL12, RBM25, RPL19, HMGA1, WSB1, RPL5, RPL11, LOC112694756, ISG15, RPL26, RPL17-C18orf32, RPL7, RPL38, RPS17,
SERPINB1, RPL15, MKI67, RPL34, GPX4, S100A10, HSPA8, PPP2R2A, EIF1, RPS27A, RPL28, NUCKS1, SLC38A1, RPS14, RICTOR, G0S2, NFKBIZ, RPL30, ATP1B1, TOP2A, RPS16, HNRNPDL, RACK1, RPS21, RPL36,
RPL36A, CNBP, RPS27, PRRC2C, RPS11, SEPTIN7, ASPH, ELF3, SET, RNF145, TUBB4B, GOLT1B, RPL37, ELL2, RPL31, TFPI2, HNRNPH1, FAM3C, RPL18, SREK1, ERC2, PELI1, RPL23, MYO10, TENT2

Gene list: Eplerenone_NCI-H2347
Eplerenone perturbation in NCI-H2347 cell line (Tahoe Therapeutics)
